Organism: Rattus norvegicus
Source: Enrichr library DrugMatrix
Set type: genes differentially expressed in rat or human cells and tissues after a compound
Resource: https://ntp.niehs.nih.gov/drugmatrix/

Up-regulated or higher (316):
Abhd14b, Abhd17c, Acaa1b, Acaa2, Acss2, Acta2, Adamts1, Adprs, Adss2, Agxt2, Aifm1, Ak3, Ak4, Akr1a1, Akr1b15, Akr7a3, Aldh3a2, Aldh6a1, Ammecr1l, Anp32e, Arf4, Arid2, Arl2bp, Atad1, Atp1b1,
Atp5mc2, Atp5mc3, Atp6ap2, Atp6v0e2, Atp6v1a, Atp6v1c1, Atp6v1h, B3GNT1, Bdh2, Bkgd, Btf3, Btg2, Bud31, Bzw1, C10h1orf35, C13h1orf115, C17h6orf62-ps1, C1qbp, Calm3, Canx, Cavin3, Ccl20, Ccni, Cd63, Cd74,
Cdc42, Cdh1, Cdkn1a, Cdv3l1, Cert1, Ces1c, Chmp5, Ciapin1, Cib1, Cipc, Cisd1, Clp1, Cltc, Cltrn, Clu, Cndp1, Coa5, Col4a5, Col6a3, Comt, Cotl1, Cpeb4, Cpq, Cpt1a, Crem,
Cryz, Cstb, Ctsd, Ctsh, Ctsl, Ctss, Cul3, Cxcl10, Cxcl11, Cxcl12, Cyb5a, Cyp2e1, Cyp4a8, Dab2ip, Ddi2, Ddx27, Ddx6, Degs1, Dpp7, Dram2, Dstn, Dusp7, Eef1g, Ehhadh, Eif4g2,
Eif5, Epb41l5, Epcam, Ephx1, Esd, Ethe1, Etnk1, Ets2, Ezr, F3, Fbln5, Fbxl5, Fcf1, Fmo1, Fth1, Gadd45a, Gatm, Gclc, Gdi2, Ggh, Glul, Glyatl2, Grem1, Grhpr, Grn,
Gspt1, Gstm1, Gsta3, Gstp1, Gstt3, Hadh, Hao2, Hbs1l, HIST1H4B, Hmgn1, Hnrnpk, Hnrnpm, Hopx, Hpgd, Hsbp1, Igsf11, Il33, Immt, Irak2, Itm2c, Itpa, Itprid2, Ivns1abp, Jun, Kansl2, Kat2b,
Kcna2, Kgd4, Kiaa1191, Klc2, Klf6, Klf9, Klk1b3, Pnp, Lad1, Lamtor1, Larp4b, Lmcd1, LOC120102456, LOC302085, Lrp2, Lrpap1, Lypla2, Lyplal1, Maf1, Manba, Mgp, Mgst1, Minpp1, Mrfap1, Mrpl32,
Mrps12, Mrps24, Mtch2, Nap1l4, Nat8f3, Ndel1, Ndrg1, Ndufa3, Ndufb11, Ndufs7, Nedd4, Nfe2l2, Nherf1, Nid2, Ninj1, Nipsnap1, Nit1, Nme3, Npm1, Nrep, Pah, Pcbp1, Pck1, Pdia3, Pecr,
Per1, Pgam1, Pkig, Plac8, Plau, Plbd2, Plekhb2, Pnrc1, Ppcs, Ppp2ca, Ppp2cb, Ppp2r1b, Prdx1, Prkra, Prr14l, Psat1, Psma1, Psma6, Psmd2, Ptpro, Pttg1ip, Pxmp4, Pyroxd2, Rab11b, Rab29,
Rad23b, Rapgef5, Rbpms2, Ren, Rere, RGD1561181, RGD1564906, Rheb, Rhoc, Rhot1, Rin2, Rnf10, Rnf181, Rnf5, Rnpep, Rnps1, Rpl6, Rps11, Rps3a, Rraga, RT1-Da, Rtl8a, Sccpdh, Sdcbp, Serp1,
Sf3b2, Sfrp2, Shb, Skap2, Slc17a5, Slc19a1, Slc22a1, Slc22a18, Slc25a33, Slc2a2, Slc38a3, Slc6a18, Slc7a7, Slc7a9, Smad4, Smagp, Snw1, Snx3, Snx5, Sptbn1, Srsf5, St3gal6, Stmp1, Stradb, Sub1,
Sult1c2a, Dst, Sumo3, Sypl1, Taldo1, Tcp1, Tgif1, Thada, Tmbim6, Tmem252, Tmlhe, Tnfrsf12a, Tns1, Tomm22, Tpm4, Tpst2, Tpt1, Trappc1, Tsc22d1, Tspan3, Ttyh3, Tubb4b, Txn1, Txnip, Ube2b,
Ube2f, Ube2j2, Ube2z, Ubqln1, UGT1A6, Uso1, Usp2, Usp5, Vamp2, Vdac2, Vmp1, Wbp2, Wdr1, Ybx3, Zfp36

Down-regulated or lower (284):
Cox7b Chkb Mrpl28 Acadm Bola3 Washc3 Prodh2 Klc1 Defb1 Cops2 Sult1a1 Nptxr Fam98c Cops6 Nudt4 Psmc2 Rpsa Mmp2 Glb1 Capn15 Ndufb7 Bsg Ndufb8 Papola Ghdc
Spp2 Lamtor2 Mpst Osgin1 Mpp1 Acat1 Arhgef18 Folr1 Adora3 Rbbp7 Inmt Irf2bpl Zfp36l2 Chst10 Ybx1 Klf4 Tmem256 Pdcd2 Retsat Emc10 Eif4e Sod2 Msmo1 Rpl10a RGD1565157
Atp5f1a Dusp11 Akr1b1 Mgat3 Vps25 Flna Pklr S100a4 Ankrd13c Babam2 Nme2 Lypla1 Galnt11 Trpm7 Cdk1 Rnls Tbca Hspa8 Etfb G6pc1 Use1 Nubp1 Apoc1 Prp2 Ppp1cb
Tacr1 Cryab Wsb2 Smad5 Selenow Bola1 Dpp4 Micos10 LOC103690178 Sft2d2 Anxa5 Apoe Dgkg Vps51 Hp Eps8 Ldhb Uqcrh Maf Glod5 Rai14 Hpn Spp1 Sars1 Calb1
Rbp1 S100a1 Bckdhb Copz1 Rps7-ps20 Rps19 Rtcb Derl1 Anxa1 Slc3a1 Ndufb10 Ndufs6 Ankrd37 Nedd4l Clcnka Cbs Rnaset2 Inhbe Uqcc2 Rps15 Rps6 Dnajc15 Uap1l1 Psmb3 Sert1
Bri3 Hspe1 Cib2 Mrps23 Isyna1 Plec Rbis Ndufb5 Psmb7 Rida Fxyd2 Sostdc1 Fibp Son Irak1 Ahcy Timm10 Nlgn2 Nnt Hexa Ugp2 Hand1 Luc7l2 Pgk1 Chchd3
Hsd17b10 Stmn1 Cdhr5 Hspa5 Polr2f Atp5mc1 Oplah Ldhal1 Aadat C1galt1c1 Rab17 Dnpep Scn4a C13h1orf116 Gsta2 Rps17 Myh9 Cxxc5 Dcxr Eif5b-ps1 Slc22a12 Pdcd6ip Tyrobp Prph Spop
Pabir1 Med1 Cisd3 Ran Enpep Msrb1 Arl6ip5 Rreb1 Phpt1 Mdh2 Vim Igfbp5 Ndufa5 Mpc1 Selenop Selenof Atp5mf Fos Hoga1 Fkbp1a Ncbp1 Egf Psmb4 H1f0 Nedd8
Atp5f1c Ndufs2 Rpl39 Popdc2 Slco1a8 Urod Slc22a2 Acsm2 Gclm Rab5if Alb Vegfa Fbp1 Tnfsf12 Sparc Khk Hrg Mxd4 Sephs1 Pitrm1 Cmbl Rpl10 Mtarc2 Pts Add3
Acads C5h1orf210 Timm13 Cops4 Espn Dhrs11 Hmgb1 Churc1 Fmc1 Fst Ip6k1 Rpl35a Ibsp Samm50 Rpl32 Tff3 Tpm2 Tceal9 Slc38a2 Jade1 Rnf7 Kdm5b Abcc4 Hmga2 Slco1a1
Tfam Fgf9 Ewsr1 Commd9 Tfrc Ndufv2 Gc Mrps35 Psph Rpl23 Mrpl16 Lamp2 Copg1 Pop5 Banf1 Cycs Eef2 Sod1 Apcs Krt7 Haao Mvd Akap12 Rps8 Tgoln2
Fahd2a Rps10 Alas2 Gng13 Zdhhc16 Chd1l Tmem14c Psma5 Kank1

Set: Losartan-1000 mg/kg in Water-Rat-Kidney-3d
